KCNMA1 knockdown 96h A375
Homo sapiens, Enrichr library L1000 Kinase and GPCR Perturbations

Set type: genes differentially expressed after knockdown, knockout, mutation or overexpression of the named gene
Resource: https://clue.io/

Up-regulated or higher (300):
LAMTOR2, DRP2, ELP3, URB1, RAD52, ELAC2, H2BC11, FLJ11710, TRMU, PRDM16, CEBPA, CDK5R1, FBXW10B, ABCG4, ABCB11, TIAM2, CTDP1, CFAP74, GRIN2C, NEU3, THAP3, P2RX2, TSGA10, THADA, MPIG6B,
ZNHIT2, BTNL3, RUVBL1, ZZEF1, MEG3, RAD51D, PARP1, IQCH, DOT1L, RNF170, GNB3, AANAT, LPAR2, KCNH4, LPAL2, CHRND, CMKLR1, GMIP, ADCY10, DNAH6, NECTIN1, OCLM, PRPF31, ANKS1B, DEPDC5,
VCPIP1, CYP2D6, FCGR1A, CDH8, MAGEL2, TCL6, GPR85, FCN2, TMEM50A, NENF, VENTXP1, AFF2, CYP2U1, DCC, NDOR1, TCP11L1, DNAI2, DMAC2, GRM5, TAS2R14, SQSTM1, ZNF225, ALAS1, RABAC1, SMARCA4,
SLC35F6, NSUN7, ZNF214, NOP14-AS1, SLC25A30, CDH9, MOGAT2, LRP2BP, DNAAF8, MUC8, SMARCD2, DGUOK, SNAPC5, HSD17B10, C2CD2, GYPE, TEX12, NOS2, IFT56, ZNF355P, EFNA4, CELF3, KXD1, MRPL24, NEU2,
JAK3, ALG3, FAM204A, NMNAT2, NPPC, CHMP6, PDHX, KDM4D, LY6H, LGI2, NEUROG3, TUBA8, ITSN1, C1orf50, PDE6B, CHD5, DKKL1, CD2BP2, MAPK4, DPH2, MBL1P, GARNL3, GADD45GIP1, YEATS2, STX4,
RFPL1S, UNKL, VIP, COA3, RPL19, BUD23, CHRNA2, PCDHGA11, PSG1, HDLBP, CLPP, NAALAD2, THPO, MYDGF, DNASE1L1, CACNG5, APC2, ZMAT5, RFPL3S, ENOX2, PRKCQ, MATN1, CHEK2, ODZ3, ZNF576,
TTPA, ZSCAN2, ANKMY1, SYNRG, AKIRIN2-AS1, FUT9, SFRP5, GHR, SYCE1L, FSCN2, TULP1, SLC9A5, LRCH1, RECQL5, CCDC40, IBA57, SDF2, PTGDR2, FAM224A, MYT1L, CIB2, SNX17, GSTCD, SOX1, NOX3,
FBXO4, PKD1L1-AS1, DRD2, GCKR, IFT54, CYP2B6, RFPL1, NOTCH1, P3H1, ACLY, HMHB1, SUGP2, VPS33A, NFX1, ERICH1, NAT2, DTNB, FGF23, PDIA2, KHNYN, ITPKC, CYP3A4, PDZD7, AGA, DDX49,
ZIC4, GLI2, TWF2, GOLGA1, MRPS12, NR1I2, ARL4D, MCF2, KCNJ13, B9D2, KERA, ASCL3, LRRC41, RAP1GAP, PRKCG, ADGB, APOBEC3F, TAS2R3, FBXO11, GEMIN7, RFX3, THRA, FGF18, IL21, KAT6A,
SPAG7, KIR2DS4, DOCK5, KCNC2, SNAPC3, EXOSC7, BLCAP, RPS27, LMAN2, DCTD, H2BC15, RNASEH1, PCBD1, ZNF473, MASP2, SIGLEC8, ANGEL2, LRRK1, PRSS23, NLE1, KIAA0408, ATXN3, COLQ, LRRN2, MTHFD2,
GSDMD, NOL10, HIVEP3, RAPSN, LIFR, SYNE2, SLC66A1, WDFY3, PCDH11X, NPHP1, TLX2, PROP1, ADGRV1, LOC100130354, KAZALD1, GUCA1B, THAP9, FLJ20712, LOC646934, ZFTRAF1, ZCWPW1, SUPT7L, MBL2, HTRA2, KIF26B,
KCNG2, HCN2, MAGEB3, H2AC4, CACNA1G, CHD9, RIMS3, DRICH1, DDX52, H2BC3, LOC100134713, PIBF1, GSG1, OLAH, KAT8, DHODH, KDM8, TCP10L, CIAO3, CFAP410, MED27, PRMT8, ZDHHC24, NEURL1, ASIC2

Down-regulated or lower (300):
ADAM20, ADAM22, ADAM3A, ADCYAP1R1, ADRB1, AKR7A2, AMELY, AMOT, APC, API5, ARAF, ATP5MC2, AURKA, AVPR1A, B3GALT1, BCAP29, BIRC5, BMP10, BNIP3, BPY2, BRD7P3, BZW1, C13ORF41, C1orf159, C3orf36,
CAMK1G, CAMKK2, CAPZA2, CBFA2T2, CBL, CCDC70, CCDC82, CCNA2, CCNB2, CCR6, CCT8, CD101, CEACAM3, CFL1, CHRNA6, CHRNB3, CLDN16, CNOT8, COG5, COL19A1, CRYGA, CST8, CTAGE11P, CTNNA3, CTNNAL1,
CXXC4, CYP2A7, DCAF13, DDX1, DDX46, DLD, DLX4, DNAJC8, DSCC1, DSN1, DSTYK, DUS4L, EDA, EFR3B, EHMT2, EIF3M, EIF4G2, ELOA2, EPHA3, ERCC4, EVI5, FAM120A, FAM234B, FBXO42, FGF12,
FGF22, FOSL1, FOXC2, FOXD2, FOXE3, FRS3, FSTL4, G3BP1, GABRQ, GABRR2, GCC1, GGA2, GIPR, GIT2, GJA5, GJA8, GJD2, GLRA2, GNL3LP1, GNPDA1, GNRH2, GPR32, GPR50, GPR75, GRTP1,
HDAC2, HDAC6, HMG20B, HNF1A, HTR3B, HTR7P1, HYDIN, IARS2, ICMT, IFNA5, IL36R, KCNA2, KCNAB3, KCNH1, KCNH6, KIAA0509, KIR2DS3, KIR3DX1, KLHL22, KLK15, KRTAP5-9, LARGE1, LILRA5, LINC00474, LOC100130331,
LOC145678, LOC257152, LOC80054, LRIT1, LY6G6E, MAGEA8, MAGEC3, MAP3K10, MCM3, MELTF, MIR600HG, MKRN3, MMP16, MMP27, MON2, MS4A2, MSR1, MTMR8, MTOR, MTSS2, MUSK, MYO9B, NACA, NACA2, NLRP1,
NPAP1, NPFFR1, NPHS1, NPHS2, NPM1, NUDT7, OR10C1, OR1F2P, OR2B6, OR2H2, OR2W1, OR7A10, OR7C1, P2RY4, PACC1, PACS1, PBRM1, PCDHB17P, PCMT1, PDE11A, PDE12, PDS5A, PHAF1, PHF10, PLAAT2,
PLP2, PLSCR2, PMPCB, PNPLA2, POU3F2, POU6F2, PPARA, PPIA, PPT2, PPY2P, PRAMEF11, PRDM11, PRKACA, PRKAR2A, PRKN, PRUNE1, PSIP1, PSMD4, PSORS1C1, PTGES3, PXN, RAB27A, RAB3D, RAD17, RAP2A,
RBBP9, RBFA, RBM12B-AS1, REEP5, RGS6, RHOA, RPL15, RPL21, RPL24, RPL30, RPL36A, RPL37, RPL6, RPL7, RPL8, RPS12, RPS13, RPS24, RPS3A, RPS4X, RPS6KB1, RS1, RXFP3, RXRB, SBSPON,
SCAND1, SCCPDH, SCIN, SCTR, SH2B3, SHMT1, SIGLEC6, SKP1, SLC22A6, SLC22A8, SLC5A12, SLC5A4, SLC8A1, SLC9A2, SLCO5A1, SMARCC1, SMC4, SMG7-AS1, SMIM2, SNTB2, SNX13, SOX14, SOX2, SP3P, SPAM1,
SPDL1, SPTBN5, SRSF1, STK4, STMN1, SYPL1, TAAR3P, TACR1, TAF7L, TARDBP, TAS2R4, TBC1D15, TCEA2, TCP10L3, TEP1, TEX13A, TEX41, TFDP1, TFDP3, TIAL1, TIMELESS, TJP1, TNFRSF21, TNNI3K, TNP2,
TP53I11, TRAV8-3, TRD, TRHR, TRIM3, TRIM46, TRIM48, TRIM62, TRPC7, TRPV5, TSC2, TULP2, ULK4, USP2, VAC14, VPS13D, VPS53, WNT1, WSCD2, XYLB, YY2, ZBP1, ZNF280B, ZNF407, ZNF484
